Organism: Homo sapiens
Source: Harmonizome dataset Tahoe Therapeutics Tahoe 100M Perturbation Atlas
Set type: drug perturbation
Association: gene-drug perturbation associations by differential expression of gene following drug perturbation
Measurement: gene expression by RNA-seq

Increased expression (100):
TIMP3 NAMPT ZNF292 HSPA5 ERRFI1 B2M COL1A2 ATP13A3 COL6A3 LAMC1 BNIP3L LIMS1 PGK1 ENO1 HOOK2 F3 HYCC1 RICTOR HSP90B1 GARS1 MACF1 TNS3 ITGA5 PDIA4 LOX
PLOD2 TRA2A FNDC3B PALM2AKAP2 CXCL8 EXT1 WNT5A NEK7 VCAN RAD23B TMF1 TNIP1 PPP1CB MYOF IGFBP5 DLG1 MAP4 ERO1A RBFOX2 ABCA1 RAB8B CXCL3 OXR1 PRRX1 SHB
ETS1 RBM25 ANXA1 DPYD YWHAZ FLNB IMMT TNRC6B RAI14 ZMYND8 TPM4 IQGAP1 MTMR3 LGALS1 FAM13A SLC6A6 EPS8 LRRC8C SCAF11 MORF4L2 NAP1L1 GPRC5A UGCG MYLK NFE2L1
ZFR UBR5 TPM1 ERGIC1 TANC1 KDM7A CDC73 ACSL4 SKP1 KLF7 ITCH SOD2 LUC7L2 LRCH1 CDC42BPB MTPN ETV6 HADHA TNRC6A USP33 EIF4H THOC2 MEIS1 FRMD6 MTF2

Decreased expression (100):
- GAPDH (glyceraldehyde-3-phosphate dehydrogenase)
- IGFBP3 (insulin like growth factor binding protein 3)
- TMSB10 (thymosin beta 10)
- FTH1 (ferritin heavy chain 1)
- FTL (ferritin light chain)
- PKM (pyruvate kinase M1/2)
- VIM (vimentin)
- POTEF (POTE ankyrin domain family member F)
- HLA-B (major histocompatibility complex, class I, B)
- LMNA (lamin A/C)
- EGFR (epidermal growth factor receptor)
- TANC2 (tetratricopeptide repeat, ankyrin repeat and coiled-coil containing 2)
- RAB7A (RAB7A, member RAS oncogene family)
- NUFIP2 (nuclear FMR1 interacting protein 2)
- C1D (C1D nuclear receptor corepressor)
- TGFBI (transforming growth factor beta induced)
- UBC (ubiquitin C)
- P4HB (prolyl 4-hydroxylase subunit beta)
- AKAP9 (A-kinase anchoring protein 9)
- ERBIN (erbb2 interacting protein)
- CANX (calnexin)
- MSN (moesin)
- HLA-C (major histocompatibility complex, class I, C)
- WWTR1 (WW domain containing transcription regulator 1)
- PTPN12 (protein tyrosine phosphatase non-receptor type 12)
- CLIC4 (CLIC family member 4)
- MYADM (myeloid associated differentiation marker)
- ENO2 (enolase 2)
- UBE2D2 (ubiquitin conjugating enzyme E2 D2)
- EDIL3 (EGF like and discoidin domains 3)
- ABL2 (ABL proto-oncogene 2, non-receptor tyrosine kinase)
- RABGEF1 (RAB guanine nucleotide exchange factor 1)
- FAF1 (Fas associated factor 1)
- PTGES2 (prostaglandin E synthase 2)
- SCD (stearoyl-CoA desaturase)
- JMJD1C (jumonji domain containing 1C)
- ZBTB20 (zinc finger and BTB domain containing 20)
- TBCA (tubulin folding cofactor A)
- ERC2 (ELKS/RAB6-interacting/CAST family member 2)
- DPYSL2 (dihydropyrimidinase like 2)
- BAZ1B (bromodomain adjacent to zinc finger domain 1B)
- S100A6 (S100 calcium binding protein A6)
- HNRNPD (heterogeneous nuclear ribonucleoprotein D)
- FN1 (fibronectin 1)
- IFIT3 (interferon induced protein with tetratricopeptide repeats 3)
- HNRNPC (heterogeneous nuclear ribonucleoprotein C)
- SLC2A1 (solute carrier family 2 member 1)
- EPC2 (enhancer of polycomb 2)
- WSB1 (WD repeat and SOCS box containing 1)
- ACTG1 (actin gamma 1)
- S100A10 (S100 calcium binding protein A10)
- SMYD3 (SET and MYND domain containing 3)
- RGS17 (regulator of G protein signaling 17)
- ARB2A (ARB2 cotranscriptional regulator A)
- MYH9 (myosin heavy chain 9)
- DDX17 (DEAD-box helicase 17)
- AGAP1 (ArfGAP with GTPase domain, ankyrin repeat and PH domain 1)
- TGFBR1 (transforming growth factor beta receptor 1)
- ITGAV (integrin subunit alpha V)
- CD44 (CD44 molecule (IN blood group))
- TOP2A (DNA topoisomerase II alpha)
- UBE2E1 (ubiquitin conjugating enzyme E2 E1)
- AHCYL1 (adenosylhomocysteinase like 1)
- RPLP1 (ribosomal protein lateral stalk subunit P1)
- PHLDA1 (pleckstrin homology like domain family A member 1)
- COG6 (component of oligomeric golgi complex 6)
- PKP4 (plakophilin 4)
- ESYT2 (extended synaptotagmin 2)
- AFTPH (aftiphilin)
- CLTC (clathrin heavy chain)
- RTN4 (reticulon 4)
- URI1 (URI1 prefoldin like chaperone)
- TGFB1 (transforming growth factor beta 1)
- RAB31 (RAB31, member RAS oncogene family)
- DTNA (dystrobrevin alpha)
- MBD5 (methyl-CpG binding domain protein 5)
- PABPC1 (poly(A) binding protein cytoplasmic 1)
- ATP5F1B (ATP synthase F1 subunit beta)
- PUM2 (pumilio RNA binding family member 2)
- SDC4 (syndecan 4)
- SH3KBP1 (SH3 domain containing kinase binding protein 1)
- NUP214 (nucleoporin 214)
- PIBF1 (progesterone immunomodulatory binding factor 1)
- RC3H1 (ring finger and CCCH-type domains 1)
- TSC22D2 (TSC22 domain family member 2)
- HUWE1 (HECT, UBA and WWE domain containing E3 ubiquitin protein ligase 1)
- EIF4G3 (eukaryotic translation initiation factor 4 gamma 3)
- SEPTIN2 (septin 2)
- CYB5R3 (cytochrome b5 reductase 3)
- FMNL2 (formin like 2)
- RASA3 (RAS p21 protein activator 3)
- SCFD2 (sec1 family domain containing 2)
- DCBLD2 (discoidin, CUB and LCCL domain containing 2)
- UBR2 (ubiquitin protein ligase E3 component n-recognin 2)
- HM13 (histocompatibility minor 13)
- RPL23 (ribosomal protein L23)
- RPL36A (ribosomal protein L36a)
- WDFY2 (WD repeat and FYVE domain containing 2)
- ITFG1 (integrin alpha FG-GAP repeat containing 1)
- IRF1 (interferon regulatory factor 1)

Gene list: Glasdegib_SW 1088
Glasdegib perturbation in SW 1088 cell line (Tahoe Therapeutics)
